Organism: Homo sapiens
Source: Harmonizome dataset LINCS L1000 CMAP CRISPR Knockout Consensus Signatures
Set type: gene perturbation
Association: gene-gene associations by differential expression of gene A following perturbation of gene B
Measurement: gene expression by L1000 assay

Increased expression (249):
RPS4Y1 DEFB1 TRIM29 MT1X ARHGEF12 SPRR3 DMD KRT15 KRT14 STC2 GLOD4 MAGEA3 PI3 DDX11 SLPI AQP3 SERPINA1 GATM WNT5A RGS4 DHRS2 MT1H CHI3L1 KCNJ16 CNTN1
SLC2A3 NEFH SLC7A1 ANXA1 GOLGA8A FGFR3 SRGN HSPH1 GSTP1 MT1HL1 DDX21 KLK10 PLLP NDRG1 CDH2 CLIC4 KLK11 HEATR1 MAL TNC MATN2 KRT5 CSRP2 SMC1A MAP4K4
SPRY2 ADGRL2 F3 LRP4 ELANE COL6A1 AZU1 CHEK2 DZIP1 EYA2 CFD FGG TIMM22 MT1E HNRNPA1 HNRNPH1 SFRP1 PFKP PTN GPM6B KLK6 HTRA1 PSD3 PLXNA1 CXCL8
CLDN10 SMARCA2 ZYX CTSG NFIB MUC5B SMS SHCBP1 SGK1 VSNL1 PFKFB3 EFEMP1 MPPED2 PRKCA PDE8B IGF2BP2 CHD7 VEGFA PDZD8 ELF1 LGALS3 DDX42 LUC7L2 KRT23 FAM168A
CSRP1 KRT13 AHNAK FLNA GAP43 S100A11 HOMER1 MKNK2 PITX1 SLC4A4 C7 PPM1H SYNM PNISR TP63 NES ASAP2 MT1G MFAP3L HMGCS2 NPIPA1 TMBIM6 STC1 SEMA5A USP6NL
TMEM255A RBM25 JMJD6 CALB1 FOXD1 BCAT1 ACOX3 TNFRSF10B PRRG1 CYP1B1 FHOD3 GAD1 ZFC3H1 CRYBG1 DNAJB1 GOLGA8H CSTA IPO13 KIF5C MT2A TNFAIP2 ZIC1 ASAP1 ARHGAP6 PKD1P1
FMO2 MRC2 TUBA4A COBL PIR IL1R1 EPB41L1 MICAL1 ADI1 FRMD4B SPRR2B HACD2 CAPN3 ZFP36L2 ANPEP PRPS2 AKAP12 AHNAK2 PITPNA HNRNPA2B1 BHMT ACOT7 ITSN1 IKBKE SLC16A2
AK4 NACC2 CAPN6 PALMD PLAUR ZC3H13 DSG3 COL14A1 KCTD3 BASP1 SLC43A3 PER2 NAV3 BHLHE41 KCTD12 COPG1 CES1 S100A7 IGF1R SORBS3 ATP1A2 PTPRA KLHL21 PITX3 MS4A3
LTBP1 SCD NOLC1 PTPRN2 GLUD1 FGF1 SCPEP1 MT1F BAZ1A PDLIM4 ARHGAP19 GRAMD1C ENGASE CTPS1 ADCY1 CHST3 SYBU MSANTD2 RCAN1 PACSIN3 NCAPD3 DVL3 VCL CLEC11A NPHS2
NXF1 KBTBD11 RNF39 COL9A3 CREB3L1 HS3ST3A1 ARHGAP32 CEP55 COLGALT2 STXBP6 PCDH9 CELSR2 PLOD2 KRT6A SPATA20 SLC35A2 FLOT2 RELB CFI USP12P1 FSCN1 PABPC3 CNOT4 NPAS2

Decreased expression (250):
GAPDH, MAP7, POLG2, CXCL10, DNAJC12, CASP10, RNASE1, CLEC2B, CXCL11, FABP4, TSPAN13, CCL8, AKR1C3, PON3, DNAJA3, RSAD2, SPON1, NFKBIE, NVL, AKR7A2, TMEM158, COMP, CD36, CTSK, CXCL9,
GIMAP6, HOPX, SPINK2, CD163, RNASE6, ECI2, IL13RA2, MCOLN1, PTK2, PLIN2, HBB, ASPN, ADGRF5, TMEM14B, CLDN3, CLDN4, PTGIS, TMEM126B, ADAMDEC1, TOX3, TIMP3, GUCY1A1, ST18, CEP15, PLN,
LGALS2, APOD, CD48, CNIH4, PLA2G2A, BEX4, SRP9, RARRES2, ST6GALNAC5, LUM, AKR7A3, CEACAM6, INSM1, ENPP1, RBM3, ADH1B, ACP5, CPA3, EPCAM, PDLIM3, HLA-DQA1, MRPL42, GUSBP3, ACOT13, CLCA1,
ACYP2, SERPINF1, CPB1, FAM30A, TNFRSF17, DYNLT1, GNG10, CD46, ICA1, KCNS3, DDOST, AIM2, NMU, ZNF277, LGALS13, RNF144A, SFTPB, CD2, ZBED5, LY96, EHF, MYO1D, TSC22D1, COMMD3, PSMA6,
IFITM1, RBX1, H2AC25, HLA-DMB, CD300A, TUBB2A, GREM1, PRKAR2B, CCL11, INHBA, CYTIP, IDO1, UGP2, SUGCT, GZMA, LSM2, LYRM4, MS4A4A, PDGFRL, COL15A1, ARPP19, SNX10, CCR2, SELENOF, PCSK1,
PTP4A3, FGL2, PITPNC1, PLA2G7, VAMP5, CILP, SLAMF7, ALDH3A2, ETFA, RPL10A, GLO1, TMEM230, PROM1, FIS1, SKIC8, CD200, TSPAN6, RETREG1, SFRP4, EIF3I, DCN, TXNDC9, CTSS, DHDDS, JCHAIN,
HCP5, CD2AP, COPS4, ZSCAN18, SPRY1, CREB1, QPCT, KLHDC3, CEL, SMYD3, RIGI, SLC44A4, NDUFB5, SH3BGRL, KRT19, BCHE, SELL, NNMT, EEF1E1, TFEC, ISG15, COMMD8, NDUFB6, TRAT1, LDOC1,
TXNIP, GPR65, TLR1, AMDHD2, ELOVL5, CD7, DSTN, GZMB, COL10A1, IFI44L, PPA2, FKBP1B, SNAP29, GNAO1, OSBPL10, CLEC3B, HEXA, CD58, NKX2-1, TIMM9, CD14, FYB1, CCNB1IP1, NDUFA7, VKORC1,
MMP11, EVI2A, PLPP1, CYBRD1, PCP4, GTF2H5, IFIT1, CLEC4A, GPR88, GCH1, RPL29, GCNT3, NELFE, APIP, ISG20, PCK1, NR0B1, SCGN, GCG, GUK1, SPARCL1, CCNG2, POLR1D, IFI35, CPE,
LTB, HSBP1, CD86, DHX40, ITGA4, RSL24D1, LAPTM4B, AGR2, MLF1, TNFSF4, RCN2, MFAP5, CALD1, CAPZB, CD52, GIMAP4, RPL13, CASP8, CRIP2, CRADD, ILF2, USP18, ARPC5, GPR18, TMEM135

Gene set: SRRT
serrate, RNA effector molecule.  (NCBI Entrez Gene Database, 51593)
Link: https://ncbi.nlm.nih.gov/gene/51593
